Injured Ganglion Rgcs Arid1A GSE147844 1
Mus musculus, Enrichr library RNAseq Automatic GEO Signatures Mouse

Study: GSE147844
Set type: genes differentially expressed between conditions of a GEO RNA-seq study

Up-regulated or higher (250):
Prph2, Vopp1, Gpr158, Nebl, Madd, Gm13677, 6820431F20Rik, Magi2, G530012D18Rik, Impdh1, Pdc, Camkk1, Pik3r3, Slitrk1, Guca1a, Rhot1, Fabp12, Ndrg3, Rs1, Unc79, Cacna1b, Ssc5d, Me1, Prom1, Epha10,
Htr2a, Rtbdn, Ypel2, Zc2hc1c, Shroom2, Pfkfb2, Arhgap24, Fer1l6, Rims2, Rpgr, Tfrc, Chrna5, Slc1a7, Scn2a, Gm6483, Osbp2, Rgs22, Gm14296, Add2, Lrit1, Rasgrf1, Scamp5, Kcnab3, Nrip3, Ache,
Prepl, Ovgp1, Per3, Hba-ps4, Rgs9bp, Elovl2, Tlcd5, Mat2a, Chrna4, Trim38, Dync1i1, Samd11, Ank2, Pcmtd2, Lman1l, Mpp4, Cttnbp2, Pde6a, Lgr5, Spats1, Ppip5k1, Gdap1, Epb41l3, Esr1, Pcdha6,
Ap3b2, Cdk14, Ppfia2, Slc6a5, Dnajc27, Cplx1, Ttll7, Esrrb, Myt1, Thsd4, Pcdha11, Dnm3, Pcdhga8, Tenm2, Rpgrip1, Tro, Akap6, Ebf1, Jph3, Syt14, Smpd3, Stard13, Sv2b, Dgke, Mab21l1,
Mast1, Necab1, Pcsk2, Gdpd1, Acot3, Nrxn3, Sparcl1, Gabrb3, Mdga2, Cdhr1, Gm17984, Cacnb2, Prtg, Pcdh15, Gm10146, Ccdc126, Cacna1f, Neurl1a, Aebp1, Glp2r, Kcnh8, Ckmt1, Bcan, Pde6h, Pygm,
Uggt2, Cdh18, Dixdc1, Rapgef5, Gas6, Sv2a, Spry3, Kdm4c, Gnat1, Tmem200a, Plxna2, Syp, Rgs9, Slc4a10, Mccc1, Cfap69, Cntn2, Camkv, Gria3, Mical2, Ccdc63, Gnb1, Scrt2, Sphkap, Cdh7,
Cep290, Plaat1, Sytl5, Tafa3, Fam161a, Slc6a15, Grik2, Gckr, Laptm4b, Prkcz, Rd3, Arr3, A1bg, Kcnh7, Lrfn5, Plekha6, Peg3, Wdr31, Slc7a14, Ryr2, Dscaml1, Pde6g, Cacna2d4, Syt1, Cngb1,
Zrsr2-ps1, Inka2, Ush2a, Usp33, Gas7, Aipl1, Elovl4, Nwd2, Nbea, Gucy2e, Tfap2c, Prickle2, Pde6b, Gnb5, Sec61a2, Cdkl1, Disp2, Optn, Dnah9, Rph3a, Bbs5, Cngb3, Zfp57, Ttc14, Lrrtm4,
Neurod1, Slc6a9, Chrna2, Sarm1, Syne1, Fndc1, Bhlhe41, 2610005L07Rik, Pdzph1, 5530401A14Rik, Gm16485, Unc80, Vstm2a, Atp1a3, Map2, Sptbn2, Grip1, Amph, Las1l, Jakmip3, Rom1, Ppp2r2b, Ppef2, Gm7546, Grm8,
Gramd2a, Peli3, Opn1mw, Sag, Arfgef3, Brinp1, Crx, Ric3, Elac1, Nrl, Vldlr, Galnt17, Mapk8ip2, Zdhhc17, Wnk3, Herc3, Pbx3, Necab3, Nedd4l, Extl1, Mgat4c, Sgip1, Dync2h1, Strbp, Grtp1

Down-regulated or lower (250):
Abcd1 Acod1 Acp5 Akna Anxa1 Anxa11 Anxa5 Apobec3 Apol9a Arhgdia Arl5c Armc7 Arpc1b Arpc2 Dok1 B4galt1 Bcl2 Bin2 Bst2 C1qa C1qb Calhm6 Capg Capn1 Casp12
Casp8 Ccdc69 Ccm2 Ccr8 Cd180 Cd3e Cd40lg Cd53 Cd72 Cd74 Cd79b Cd80 Cd93 Cdc42se1 Cdc6 Cdkn1a Cfb Chst2 Cib1 Clec4a1 Clec4n Clec5a Clec9a Cmtm7 Cotl1
Crip1 Crym Csf2rb Cyb561a3 Cyth4 Dapl1 Dbnl Dera Dnase1l3 Efhd2 Egr1 Ehd1 Emp1 Ets1 Fas Fgl2 Fth1 Ftl1 Gapt Gbp2b Gfap Glrx Gltp Gm12250 Gm19680
Gm29094 Gm5345 Gm7666 Gnai2 Gpr132 Gpr141 Gpr65 Gpr83 Gpsm3 Grap2 H2-Aa H2-Ab1 H2-DMa H2-DMb2 H2-Ea H2-Eb1 Hck Hk3 Hsd11b1 Hsd17b10 Dap Ifi27 Ifi35 Ifi47 Ifit1bl1
Ifit3 Ifit3b Ifnar2 Igsf6 Igtp Iigp1c Il10rb Il2ra Inpp5d Irak3 Irf2 Irf8 Irf9 Irgc Itgb7 Izumo1r Junb Elk3 Klhl25 Klhl6 Klrk1 Lef1 Lgals3 Lgals9 Lilrb4a
Limd2 Lims1 Litaf Lrrc25 Ltb Lyz2 Mapre1 Mcm3 Mpeg1 Ms4a4c Ms4a6c Ms4a6d Ms4a7 Msr1 Myd88 Myh9 Myl9 Ncoa3 Ncr1 Nes Nfam1 Nfkb2 Nfkbia Niban1 Niban2
Ninj1 Myc Npc2 Cnp Nrros Oasl1 Oasl2 P2ry6 Pdia4 Phf11a Phf11b Phf11d Pik3ap1 Pim1 Plaur Pld4 Plin2 Plscr1 Rpa2 Pou2f2 Ppp1ca Ppp1r18 Prdx1 Prdx4 Prex1
Prmt2ip Procr Cap1 Ptafr Ptpn6 Rab11fip1 Rab13 Rab8a Ramp1 Rbm43 Rhoc Rida Rtp4 Rubcnl Runx3 S100a1 Samd9l Sash3 Sdcbp Sdf2l1 Selplg Serp1 Skap2 Slamf9 Slc28a2
Slc37a1 Slc52a3 Slfn2 Snx5 Socs1 Spsb1 Sri Sspn Stard5 Svbp Syk Taf13 Tap1 Tap2 Tapbp Tapbpl Tbrg1 Tbxa2r Tgm2 Tgtp2 Themis2 Tmco4 Tmem134 Tmem140 Tmem176a
Tmem242 Tmem254 Tmem37 Tmem71 Tmod3 Tnfaip8l2 Tnfrsf25 Tnip1 Tpst2 Trac Tram2 Trim34a Trp53i11 Tsc22d4 Tspan32 Uba7 Usp18 Vasp Vim Was Wfdc17 Wipf1 Zbp1 Zc3hav1 Zyx
